# NCOA5

Organism: Homo sapiens
Source: CM4AI KOLF21J CRISPRi Gene Perturbation Atlas, Harmonizome

Up-regulated genes (176):
CYP4B1, LCN15, MYPN, RGS4, NT5C1A, GDAP1, JSRP1, CHRNA2, CSF1R, AGXT2, GPR85, BAG5, USP45, KLF2, KCNK4, ASB5, PTP4A1, CCN5, FGR, PIWIL3, LCT, TEX26, KLB, CTSW, PCDHGB2,
GRM6, ACADL, LY6G6D, TENT5D, SLC9A3, MRPL27, GAL3ST2, CALML5, OLAH, HIPK4, FAM180A, SPINK1, RHAG, AGK, CXCR2, GPR55, IL31RA, MID1IP1, SPATA9, IFITM5, TMUB2, GOLGA8M, ZC3H11B, C3, C22orf31,
F2, RTP3, DCAF4L1, SLC7A4, SLC39A5, C9orf57, SDR9C7, C9orf152, IMPG2, TLR8, NSF, LRG1, INPP5A, PKP1, DEFB136, LORICRIN, TPBGL, FAM180B, SP9, TOR4A, C1orf141, EXO1, CFAP99, ZBED5, ANKRD30B,
GTF2H2, PPDPFL, ACTN2, BFSP2, TRPC5OS, JAG1, L3HYPDH, LRRN4CL, ASCL5, NUDCD1, DQX1, RIMS4, TM2D3, CCL17, PROP1, INPP5J, DEFB109B, MLC1, SPINK4, RBP4, KLK5, NUTM2B, C2orf66, LRRC46, CGB7,
KCNJ5, WT1, MORC1, SCGB1A1, STX11, FCGR2A, TNFSF15, KIF4B, SLC5A7, LRRN1, HTRA4, TMPRSS11F, KHDC3L, MRPL17, TLR4, RBMXL3, CEBPE, C9orf50, SNAI2, MYEOV, EDEM1, GABRA6, DMBX1, INSRR, UMODL1,
CD14, IL33, PPP1R3G, BARX2, SLC2A5, KLRF1, ODAPH, TIFA, SLC16A6, ZNF638, LIMS3, IARS1, MEFV, CNTFR, ZMIZ2, SLC45A2, SHISA8, LIPM, PEX3, CYP2D6, IL36R, SCGB3A1, VTN, UBE2G1, NLRP1,
MEPE, ARHGAP15, CFAP97D2, ATP6V0D2, ELOB, TMEM191B, KIF11, ASGR2, GFRAL, HEATR9, KCNA5, PRAP1, EIF2B5, FCER2, KCTD16, HAO2, FCF1, CLEC4D, CST11, PTH1R, EGR3, ADTRP, GINS4, CLEC18B, CAVIN1,
OR12D2
